Organism: Mus musculus
Source: LncRNA2Target, expression changes after lncRNA knockdown or overexpression

Genes that go up (3):
- Cda (cytidine deaminase)
- Lrrc4 (leucine rich repeat containing 4)
- Unc93a (unc-93 homolog A)

Experiment: linc1335 experiment 74
